Organism: Homo sapiens
Source: Enrichr library LINCS L1000 Chem Pert Consensus Sigs
Set type: genes differentially expressed after treatment with a drug or compound
Resource: https://maayanlab.cloud/sigcom-lincs/#/Download

Up-regulated or higher (248):
A2M ABAT ABCA3 ABCC4 ABCC5 ACOT7 ACP5 ACSM3 ADCY7 ADGRF5 ADIRF ADO AEBP1 AKAP7 ALDH1A2 ALOX15B ALOX5AP ANPEP ANXA3 APOBEC3G AQP1 AQP9 AREG ARG2 ARHGDIB
ARHGEF3 ARL3 ARL4A ARNT2 ASPN BCHE BHLHE41 BTG2 BTG3 C1QA C1QB C2CD2 C7 CAPG CAPN2 CASP10 CCL13 CCL4 CCND2 CCR1 CD38 CDC20 CEACAM1 CEACAM6 CGRRF1
CHST12 CIT CLGN CLIC5 CNIH4 COL4A3 COX17 CPB1 CPM CPOX CRABP2 CREB3L2 CRISP3 CTSC CTSS CYBA CYP1B1 CYP4B1 DAPK1 DCX DDX3Y DHRS2 DIRAS3 DPY19L1 DUSP5
E2F2 EDNRA EGFL6 EGR2 EHF EIF1AY EIF2AK1 ELF4 ENC1 EREG ESR1 FAXDC2 FCER1G FIS1 FLNA FXYD6 G3BP2 GALNT11 GGCT GLS GOLT1B GPR183 GPX3 GRB14 GREB1
GSTT2 HERC5 HLA-DQA1 HMG20B HMGN3 HOPX HOXC10 HOXC6 HPGD HPSE HS3ST1 HSD17B12 HSPA14 HSPA1A IDS IFI44 IFI44L IFIT1 IFNG IGFBP5 IL1R1 INAVA INHBA ITGAM KAT2B
KDM5D KIF1A KIF5B KLK11 LAMP5 LAPTM5 LGALS1 LGALS3 LGR4 LIPA LPCAT1 LRRC17 LRRFIP1 LUM LY6E LYN LYPD1 LYPLA1 MAGED1 MAGED2 MALL MAMLD1 MATN2 MDK MERTK
MGP MIA MICAL2 MPPED2 MS4A4A MT1M MTM1 MX1 NAA15 NBPF10 NCAM1 NDNF NFATC3 NOTCH2 NSG1 OGN OPN3 PALLD PCK1 PCP4 PCSK5 PDE4A PDZK1 PEG3 PHLDA1
PIN1 PLA1A PLA2G7 PLAAT1 PLAT PNMA8A POLE2 PON3 PPIF PPP1R13B PPP1R7 PRELP PTPRC RAB11FIP1 RAB38 RBM34 RBP1 RBPJ RGCC RGS1 RNASE1 RPA3 RPL10 RRBP1 RSAD2
SAMSN1 SEC62 SFRP1 SFRP4 SFTPA2 SGMS1 SLAMF7 SLC19A2 SLC26A2 SLC47A1 SLC7A7 SLC7A8 SLC9A6 SMAD7 SMURF1 SOAT1 SPARCL1 SPINK1 SPON1 SRC SST ST3GAL5 STK10 STK26 STON1
SUCO TACSTD2 TBC1D9 TCF21 TECR TEX30 THBS1 TMEM100 TMEM255A TMSB15A TNS1 TRAPPC3 TSPAN13 TSPYL5 TXNIP TYROBP UBL5 UPK1A VAMP8 VSIG4 WDR26 WT1 ZNF185

Down-regulated or lower (246):
CADM1, LOXL2, SVEP1, ACOX2, CEMIP, SQSTM1, ST18, VDAC1, SAMD4A, MAP7, AKR7A3, ATG3, TYRP1, CGA, SLC12A2, COL15A1, ACKR3, PLS3, JUNB, DUSP3, DEPP1, POLR1D, ZNF91, CAMK2N1, LAMA4,
PAWR, SMC1A, SUPT3H, MMP3, TAP1, CEP68, TESC, LTF, HACD1, PLOD2, EIF2D, CHAC1, TKT, DMTF1, MPHOSPH8, C1RL, ACTG2, EIF4B, RHOB, SERPINE2, BIN1, CHPT1, PRUNE2, ALDH7A1, CXCL9,
EPHB2, ZNF665, AKR1C2, CAV1, SPOCK1, FRAT2, RPS5, IPO13, WDR43, PAX5, DST, RGS2, FERMT2, JUP, NDRG1, FKBP11, CORO1A, BAG1, MTCL1, GMDS, EIF2S3, JARID2, ITM2A, CFD, CXCL1,
BTF3, RXYLT1, MSRB1, SOD3, AGT, NOP53, CEBPB, SSBP2, GJA1, CASQ2, LOX, IRF1, VCAM1, ACTA1, TMEM47, MCCC2, STOM, IMPDH2, HDHD5, PI3, PGAM1, WSB2, S100A7, TNC, TGFBI,
CX3CR1, CD27, HEBP1, HSPA8, HEATR1, POU2AF1, MB, YBX3, S100A9, C1S, TOX, AFP, MYO1B, PLSCR3, IRS2, SOD2, PIGR, ATP2A3, WFDC1, CXCL5, KCNJ2, NPDC1, GPX2, MRPS27, EEF2,
ZMYM2, S100A8, TBX3, BIK, CXCL13, PLBD1, SET, FSTL1, GTF2H3, TF, TTN, CXCL8, METRN, PRKCQ, RAB32, RPL11, LYZ, IL32, RPL35A, C1R, AKR1C1, HK2, CA12, CLU, SELL,
PMP22, ABLIM1, RPP40, AKR1B10, BASP1, TRIB2, DNAJA3, BAG3, LRP4, TBC1D4, TNFSF4, TGFBR2, EAPP, NUP210, ERAP1, RPL14, TRIM16, ARHGAP32, NREP, SNX7, IKBKE, LCK, SELE, PLK2, EI24,
RAI14, RPL29, PXDN, NRCAM, PKIG, NRN1, IFRD2, CD3E, NNMT, ROBO1, TFEB, OPHN1, LSG1, ABCA2, CHI3L2, TNFAIP1, DUSP22, GPI, RASSF1, CD79A, COMT, TNFRSF11B, AUTS2, HILPDA, CD200,
MYBPC1, STC1, SLC7A11, TUBB2A, YWHAE, KRT23, PACSIN2, TCTN2, KLHL24, PADI2, TCF7, BEX3, GSTZ1, BCL11B, DPH5, MTA1, ZMAT3, RFNG, ADM, EIF3F, TSC22D1, SOX9, HBB, EGLN3, ENO1,
MRPS18B, S100P, MARCKSL1, KANK1, SMAD1, PERP, SBNO2, CDKN1A, NID1, EPB41L4B, CXCL3, SPINK4, RAB26, PAX6, NEBL, NLE1, TBC1D9B, SLC25A6, DUSP8, FST, HTRA1

Set: A-7
